Gene set: CPC014 MCF7 6H-hy-11006-10.0
Species: Homo sapiens
Database: Enrichr library LINCS L1000 Chem Pert
Set type: genes differentially expressed after treatment with a drug or compound
Resource: https://clue.io/

Up-regulated or higher (59):
- CFH (complement factor H)
- RAD50 (RAD50 double strand break repair protein)
- DPM2 (dolichyl-phosphate mannosyltransferase subunit 2, regulatory)
- ETV2 (ETS variant transcription factor 2)
- CARD8 (caspase recruitment domain family member 8)
- GTF2H3 (general transcription factor IIH subunit 3)
- ITIH4 (inter-alpha-trypsin inhibitor heavy chain 4)
- CDC45 (cell division cycle 45)
- DENND5B (DENN domain containing 5B)
- ADCYAP1 (adenylate cyclase activating polypeptide 1)
- EI24 (EI24 autophagy associated transmembrane protein)
- NOTCH1 (notch receptor 1)
- MEAK7 (MTOR associated protein MEAK7)
- ENSA (endosulfine alpha)
- SLC35A1 (solute carrier family 35 member A1)
- ITPR1 (inositol 1,4,5-trisphosphate receptor type 1)
- ALG12 (ALG12 alpha-1,6-mannosyltransferase)
- TAF1A (TATA-box binding protein associated factor, RNA polymerase I subunit A)
- ADRA2A (adrenoceptor alpha 2A)
- COL1A1 (collagen type I alpha 1 chain)
- KCNK1 (potassium two pore domain channel subfamily K member 1)
- OXA1L (OXA1L mitochondrial inner membrane insertase)
- CLASP2 (cytoplasmic linker associated protein 2)
- ZSCAN5A (zinc finger and SCAN domain containing 5A)
- MAPKBP1 (mitogen-activated protein kinase binding protein 1)
- CEP68 (centrosomal protein 68)
- HIGD1B (HIG1 hypoxia inducible domain family member 1B)
- MIA2 (MIA SH3 domain ER export factor 2)
- FRS2 (fibroblast growth factor receptor substrate 2)
- CST6 (cystatin E/M)
- PTGES (prostaglandin E synthase)
- GHR (growth hormone receptor)
- ALDH7A1 (aldehyde dehydrogenase 7 family member A1)
- ALMS1 (ALMS1 centrosome and basal body associated protein)
- CYP2E1 (cytochrome P450 family 2 subfamily E member 1)
- CCND2 (cyclin D2)
- CCT6A (chaperonin containing TCP1 subunit 6A)
- PNP (purine nucleoside phosphorylase)
- DYRK2 (dual specificity tyrosine phosphorylation regulated kinase 2)
- CD40 (CD40 molecule)
- RAC2 (Rac family small GTPase 2)
- CAPN10 (calpain 10)
- IGFBP1 (insulin like growth factor binding protein 1)
- DCAF11 (DDB1 and CUL4 associated factor 11)
- ELP4 (elongator acetyltransferase complex subunit 4)
- DPT (dermatopontin)
- CDC42BPA (CDC42 binding protein kinase alpha)
- ZSWIM1 (zinc finger SWIM-type containing 1)
- CLU (clusterin)
- ENDOU (endonuclease, poly(U) specific)
- BIRC2 (baculoviral IAP repeat containing 2)
- ZWINT (ZW10 interacting kinetochore protein)
- ALB (albumin)
- SORBS3 (sorbin and SH3 domain containing 3)
- PPIA (peptidylprolyl isomerase A)
- TCF12 (transcription factor 12)
- IFNGR1 (interferon gamma receptor 1)
- CRISP1 (cysteine rich secretory protein 1)
- PPFIBP2 (PPFIB scaffold protein 2)

Down-regulated or lower (36):
- ALDH9A1 (aldehyde dehydrogenase 9 family member A1)
- ALDOA (aldolase, fructose-bisphosphate A)
- AOAH (acyloxyacyl hydrolase)
- AP1M2 (adaptor related protein complex 1 subunit mu 2)
- ATP6V1D (ATPase H+ transporting V1 subunit D)
- CHPF2 (chondroitin polymerizing factor 2)
- CLEC1B (C-type lectin domain family 1 member B)
- CLEC2B (C-type lectin domain family 2 member B)
- CYLD (CYLD lysine 63 deubiquitinase)
- EED (embryonic ectoderm development)
- EIF3M (eukaryotic translation initiation factor 3 subunit M)
- F11R (F11 receptor)
- FAM13A (family with sequence similarity 13 member A)
- FNBP1 (formin binding protein 1)
- FUT9 (fucosyltransferase 9)
- GABRR2 (gamma-aminobutyric acid type A receptor subunit rho2)
- GATA3 (GATA binding protein 3)
- GNPDA1 (glucosamine-6-phosphate deaminase 1)
- GPR161 (G protein-coupled receptor 161)
- KLHL21 (kelch like family member 21)
- LPGAT1 (lysophosphatidylglycerol acyltransferase 1)
- MAP1LC3B (microtubule associated protein 1 light chain 3 beta)
- NUSAP1 (nucleolar and spindle associated protein 1)
- PCM1 (pericentriolar material 1)
- PLXNA1 (plexin A1)
- RPA3 (replication protein A3)
- RPL18 (ribosomal protein L18)
- RPN1 (ribophorin I)
- SLC22A1 (solute carrier family 22 member 1)
- TCERG1 (transcription elongation regulator 1)
- TIAM1 (TIAM Rac1 associated GEF 1)
- TOP2A (DNA topoisomerase II alpha)
- TRAPPC6A (trafficking protein particle complex subunit 6A)
- TSPAN3 (tetraspanin 3)
- YRDC (yrdC N6-threonylcarbamoyltransferase domain containing)
- ZMIZ1 (zinc finger MIZ-type containing 1)
